# CPC014 HEPG2 6H-h7270-10.0

Organism: Homo sapiens
Source: Enrichr library LINCS L1000 Chem Pert
Set type: genes differentially expressed after treatment with a drug or compound
Resource: https://clue.io/

Up-regulated or higher (105):
AAK1, EDNRA, FAM182B, NFIB, FRS2, TEDC2, CDS2, CD163, KIAA0753, CRYGA, BAX, NR0B2, ESRRA, APAF1, CYP2E1, RASA1, ABCC3, ELOC, CA12, C11orf58, FAM174C, BCL6, DDX17, KIR3DL1, C6orf47,
AMZ2, CALCRL, F7, GRTP1, TM9SF3, HADHA, DENND2D, BLOC1S1, ACAT2, DPY19L4, EIF2D, COL18A1, CRH, FZD4, APOE, CA5BP1, PRKCQ, GORASP2, ARHGAP28, DHRS7, CLASP2, ANKRA2, CD1B, CHRNA2, APBA1,
GADD45A, ACOX1, ITFG1, GRN, CFH, FBXO24, DNAH3, ARHGAP35, AGPAT1, BNIP3, ALAS1, AHCYL2, BCLAF1, BIN3, SPP1, CCNA1, P4HTM, SEPTIN6, HFE, CDC40, SDHB, ERBB3, GHR, NR0B1, NUDCD3,
DLGAP1, GTF2H3, CTNNA1, C5, CDKN2A, ATG14, CPNE6, PGM1, APBB2, EXT2, FLII, CCNA2, TAF9B, EDA, CA4, APOOL, NFATC3, MELK, LAMA3, KIF18B, DAPK1, ZNF451, ATF7IP, HIC2, DHX32,
WIPI1, CCHCR1, CIB2, ACTL8, CUL3

Down-regulated or lower (90):
- BEX4 (brain expressed X-linked 4)
- FTSJ1 (FtsJ RNA 2'-O-methyltransferase 1)
- GAPDH (glyceraldehyde-3-phosphate dehydrogenase)
- P3H2 (prolyl 3-hydroxylase 2)
- NOP56 (NOP56 ribonucleoprotein)
- AKIRIN2-AS1
- JPT2 (Jupiter microtubule associated homolog 2)
- TMT1A (thiol methyltransferase 1A)
- DPF2 (double PHD fingers 2)
- IL16 (interleukin 16)
- TDRD3 (tudor domain containing 3)
- KCND3 (potassium voltage-gated channel subfamily D member 3)
- ERGIC3 (ERGIC and golgi 3)
- PCLAF (PCNA clamp associated factor)
- CAMK2B (calcium/calmodulin dependent protein kinase II beta)
- CALY (calcyon neuron specific vesicular protein)
- WNT6 (Wnt family member 6)
- PUM2 (pumilio RNA binding family member 2)
- INTS9 (integrator complex subunit 9)
- ATP5MG (ATP synthase membrane subunit g)
- LDB3 (LIM domain binding 3)
- LAMB4 (laminin subunit beta 4)
- TAPBPL (TAP binding protein like)
- AREG (amphiregulin)
- AASDHPPT (aminoadipate-semialdehyde dehydrogenase-phosphopantetheinyl transferase)
- CCDC88A (coiled-coil and HOOK domain protein 88A)
- JADE2 (jade family PHD finger 2)
- SH3BP5 (SH3 domain binding protein 5)
- APOA1 (apolipoprotein A1)
- METRN (meteorin, glial cell differentiation regulator)
- ALX3 (ALX homeobox 3)
- DMP1 (dentin matrix acidic phosphoprotein 1)
- CASKIN2 (CASK interacting protein 2)
- KIAA0509
- OPRM1 (opioid receptor mu 1)
- ADSL (adenylosuccinate lyase)
- LOC100170939
- ARHGAP25 (Rho GTPase activating protein 25)
- DNAH17 (dynein axonemal heavy chain 17)
- RPL18 (ribosomal protein L18)
- DDX46 (DEAD-box helicase 46)
- PRDX6 (peroxiredoxin 6)
- NRP2 (neuropilin 2)
- EP300 (EP300 lysine acetyltransferase)
- BAHCC1 (BAH domain and coiled-coil containing 1)
- FAM149B1 (family with sequence similarity 149 member B1)
- CRB1 (crumbs cell polarity complex component 1)
- GABRR2 (gamma-aminobutyric acid type A receptor subunit rho2)
- EBP (EBP cholestenol delta-isomerase)
- NOC2L (NOC2 like nucleolar associated transcriptional repressor)
- MTMR8 (myotubularin related protein 8)
- OR10J1 (olfactory receptor family 10 subfamily J member 1)
- HFE (homeostatic iron regulator)
- L1CAM (L1 cell adhesion molecule)
- KIR3DX1 (killer cell immunoglobulin like receptor, three Ig domains X1 (pseudogene))
- PREPL (prolyl endopeptidase like)
- ZNF148 (zinc finger protein 148)
- DDR2 (discoidin domain receptor tyrosine kinase 2)
- DNASE1L1 (deoxyribonuclease 1 like 1)
- SLC26A1 (solute carrier family 26 member 1)
- DR1 (down-regulator of transcription 1)
- ANKRD12 (ankyrin repeat domain 12)
- ATP6V0E1 (ATPase H+ transporting V0 subunit e1)
- ERAP2 (endoplasmic reticulum aminopeptidase 2)
- RFX5 (regulatory factor X5)
- AKR1A1 (aldo-keto reductase family 1 member A1)
- GATA1 (GATA binding protein 1)
- PNLIPRP1 (pancreatic lipase related protein 1)
- PSMD10 (proteasome 26S subunit, non-ATPase 10)
- RABEPK (Rab9 effector protein with kelch motifs)
- AGER (advanced glycosylation end-product specific receptor)
- HBB (hemoglobin subunit beta)
- ATP6V0A4 (ATPase H+ transporting V0 subunit a4)
- CHERP (calcium homeostasis endoplasmic reticulum protein)
- DAXX (death domain associated protein)
- RPAP1 (RNA polymerase II associated protein 1)
- ATP2C1 (ATPase secretory pathway Ca2+ transporting 1)
- BBIP1 (BBSome interacting protein 1)
- SMNDC1 (survival motor neuron domain containing 1)
- CLN3 (CLN3 lysosomal/endosomal transmembrane protein, battenin)
- IER3IP1 (immediate early response 3 interacting protein 1)
- CUL9 (cullin 9)
- PIGF (phosphatidylinositol glycan anchor biosynthesis class F)
- CSNK2A1 (casein kinase 2 alpha 1)
- HUS1 (HUS1 checkpoint clamp component)
- METTL4 (methyltransferase 4, N6-adenosine)
- DMAC2L (distal membrane arm assembly component 2 like)
- CDK5RAP3 (CDK5 regulatory subunit associated protein 3)
- DPYSL4 (dihydropyrimidinase like 4)
- CD81 (CD81 molecule)
